Organism: Homo sapiens
Source: Enrichr library MCF7 Perturbations from GEO
Set type: genes differentially expressed in MCF7 cells after a perturbation
Resource: http://www.ncbi.nlm.nih.gov/geo/

Up-regulated or higher (276):
AARS1, ACOT13, ACTB, ADI1, AKR1C3, ALDH9A1, ANAPC11, ANP32B, ANXA9, APEX1, ARLN, ARMCX6, ARPC1A, ARPC3, ATF4, ATP5F1A, ATP5F1B, ATP5MC2, ATP5MC3, ATP5ME, ATP5MJ, ATP5MK, ATP5PD, ATP5PO, ATRAID,
ATXN7L3B, B2M, BAMBI, BASP1, BCAS3, BLVRB, C17orf58, CCNG1, CCT3, CDK4, CENPW, CHCHD1, CHCHD2, CISD1, CKS1B, CLDN3, CLIC1, CMC1, COX14, COX5A, COX6A1, COX6C, COX7A2L, COX7B, COX7C,
COXFA4, CYB561, CYC1, DAD1, DBI, DCAF6, ECHS1, EDF1, EEF1A1P9, EEF1G, EEF2, EIF4A1, EIF4H, ERP29, FAU, FEN1, FKBP2, FTH1, FTL, GAPDH, GATD3, GET1, GGCT, GLRX5, GNG5,
GPI, GPX4, GTF3C6, H1-2, H2AC19, H2AC6, H2AZ1, H2BC12, H2BC12L, H2BC5, H2BC9, H3P6, H4C3, HINT1, HLA-DRB1, HMGN2, HMGN3, HNRNPA1P10, HSBP1, IMP3, KRT18, KYNU, LAMTOR4, LDOC1, LGALS1,
LINC00052, LINC01003, LMNB1, LOC100129361, LOC100506847, LXN, MCM7, MIF, MORF4L1, MPLKIP, MRFAP1L1, MRPL10, MRPL15, MRPL22, MRPL3, MRPL36, MRPL53, MRPL57, MRPS21, MRPS24, MSMB, MT-ATP6, MT-CO1, MT-CO2, MT1HL1,
MT1X, MT2A, MZT2A, NAA38, NDUFA1, NDUFA12, NDUFA13, NDUFA3, NDUFA8, NDUFB1, NDUFB10, NDUFB11, NDUFB5, NDUFC1, NDUFS2, NDUFS5, NDUFS6, NDUFS8, NDUFV3, NEDD8, NFKBIA, NHP2, NICOL1, NME1-NME2, NOP10,
NUP37, OST4, OXA1L, PABPC1, PARK7, PCBP1, PCLAF, PDCD10, PDZD11, PEBP1, PFDN5, PHB1, PHB2, PIGP, PIR, POLR2G, POP5, PPIA, PPP1CA, PRDX1, PRDX4, PRDX5, PRR13, PSMA4, PSMA6,
PSMA7, PSMB3, PSMB4, PSMB5, PSMB6, PSMD10, PSME1, PSME2, PSMG2, PTMA, PTMAP5, PTTG1, PUF60, QARS, RAB13, RAD51C, RAN, RNASEH2A, RPA3, RPL12, RPL13A, RPL17, RPL18, RPL18AP3, RPL24,
RPL3, RPL30, RPL32, RPL35A, RPL36A, RPL36AL, RPL37A, RPL4, RPL41, RPL7A, RPL8, RPL9, RPLP0P6, RPLP2, RPS13, RPS14P3, RPS15, RPS16, RPS18, RPS20, RPS21, RPS26, RPS29, RPS3, RPS9,
SAPCD2, SEC11A, SERPINH1, SF3B5, SLC25A3, SLC25A6, SMIM26, SNHG19, SNHG6, SNHG8, SNRNP25, SNRPB, SNRPD2, SNRPF, SNRPG, SOD1, SPCS2P4, SRI, SRP14, SSR2, STRA13, SURF1, TFF1, TIMMDC1, TMEM106C,
TMEM138, TMEM14A, TMEM14C, TMEM150C, TMEM258, TMSB10, TMSB4X, TOMM7, TRMT112, TUBA1B, TUBA1C, UBA52, UBB, UBC, UBE2S, UBL5, UFC1, UQCR10, UQCRFS1, UQCRH, VPS25, WDR54, WDR83OS, YBX1, ZNHIT1,
ZWINT

Down-regulated or lower (324):
SAT1, PAPSS2, HDGFL3, DYNC1I2, SMC4, TATDN1, IGF1R, CALM2, DCPH1, EGR3, SMG1P5, BTBD1, GTPBP4, TOP1, RAB31, HSPA1A, ATP6AP1, PLS1, ID3, MYB, CDH1, PNMA1, GLUL, ABHD17C, NET1,
TXN, MED13, CEBPB, NPTN, SYPL1, RPL13AP6, SEC61B, RNPS1, CSNK2B, HIF1A, MT-ND2, UGDH, KIF5B, HSPB1, SRP9, VEZF1, TFRC, TUBA1A, TMED10, AGR3, TOPBP1, EEF1B2, ITGAV, TNFRSF12A, CD164,
HSP90AA1, YWHAQ, TANC2, NME1, TMEM64, RDX, NUCKS1, CDKN1B, CD81, THOC2, RBMS1, RPL11, MGP, DYNLT3, GTF2IP1, CFL1, BUB3, AGR2, ACSL3, ALCAM, TMOD3, ARL8B, NETO2, ETF1, TAX1BP1,
DHX40, HACD2, MYL12A, ATAD2, SMIM14, PMEPA1, ENOPH1, MFSD1, RND3, SLBP, BCAS2, HSPA5, RTN4, CBX3, SETP4, NBPF14, MLPH, RHPN2, YTHDF1, MT-ND3, MYO6, CAV2, MIR1244-3, MICU2, UBQLN1,
SLC38A2, AMOTL2, YES1, RPL6, RPS6KB1, GDF15, PPP1R15B, SRP19, PTTG1IP, TRIM37, NSA2, SUMO2, FTH1P5, PSMD14, DDX3X, CCND1, KLF4, ID2, UBE2Q2, ACLY, STARD7, POLE3, NCOA3, RPL5, UBE4A,
DDX27, EIF3CL, DDX5, C19orf53, NBPF9, PRRC2C, SYTL2, METTL2A, NPY1R, PTP4A2, SDCBP, RPN1, LRATD2, CD2AP, KLF10, WDR43, TCERG1, EIF3E, TIPARP, TGFBI, TJP1, AREG, HSPA1B, ASAP2, G6PD,
DLGAP5, RNF149, CD24, DEK, PTP4A1, MORF4, RBM25, PERP, NRIP1, PRSS23, AMIGO2, NUCLEOLIN, HSP90B1, USP32P2, TIGAR, EFR3A, ACTR3, GYG1, NEK7, ME1, MT-ND4, RASEF, CHMP5, SLC39A6, LUZP6,
MALAT1, DSP, DDX21, BOLA2, SUCO, S100A6, TOP2B, SET, XBP1, MYOF, CYP51A1, HSPH1, ITGB1, NDUFAB1, VAMP7, NORAD, ZNF217, BRIP1, RARS1, TRIM33, BZW1, CAPZA2, CYP1B1, CHMP2B, ATP6V1G1,
ZMPSTE24, TCEAL4, BRK1, LONRF2, TPR, NMD3, CCDC117, PLOD2, FUBP3, ACTG1, TIMP3, ZFAND2A, CAP1, SLC1A5, CNBP, CTSH, EMP2, DPM1, APPBP2, EPCAM, LPCAT1, TTC3, MAP3K1, TM9SF2, GSKIP,
CSE1L, NQO1, RPN2, SNRPB2, JUP, CAV1, MAP1LC3B, HSP90AB1, COL21A1, RRM2, GDI2, MTHFD2, RBM3, CAPZB, MYC, ACTN1, ARPC2, PSMD12, SUCLA2, GPRC5A, ELOVL7, IQGAP1, NRCAM, CHURC1, SCAF8,
IFRD1, MAL2, HSPA8, C19orf33, AHSA1, S100A11, NBPF10, DYNLL2, MAPK6, SERINC1, SHCBP1, MARCKSL1, SLC38A1, CAPZA1, BMI1, ID1, TMEM123, RPL22L1, SYTL5, SEMA3C, CDIPT, FXYD3, RAB10, EAF1, LRRC58,
BAG3, NBPF11, BAZ1A, YWHAB, NBPF15, ARF4, WWP1, MDH2, KTN1, SERINC5, IDI1, CSRP1, DKK1, KPNA2, PARD6B, RPP40, YWHAZ, TMX1, ERRFI1, DNAJA1, CELSR2, FAM91A1, GLO1, ARF6, CNIH1,
ZSWIM6, CSDE1, RPF2, DNAJB11, STK24, TMED2, ELF1, TOB1, GNG10, TIMCC, FOXC1, PALLD, SUMO4, DNAJB6, MYO5C, RAD21, SLC25A24, MYO1B, S100P, MMADHC, GRHL1, GMNN, ATOSA, UBA2

Gene list: MAPK14 siRNA 48 hrs GSE53668 mcf7:280
Study: GSE53668
